CPC002 PC3 6H-parthenolide-10.0
Homo sapiens, Enrichr library LINCS L1000 Chem Pert

Set type: genes differentially expressed after treatment with a drug or compound
Resource: https://clue.io/

Up-regulated or higher (29):
- AKAP9 (A-kinase anchoring protein 9)
- APOE (apolipoprotein E)
- CTBP1 (C-terminal binding protein 1)
- DICER1 (dicer 1, ribonuclease III)
- DNAI2 (dynein axonemal intermediate chain 2)
- DNAJC4 (DnaJ heat shock protein family (Hsp40) member C4)
- EPOR (erythropoietin receptor)
- FOXC2 (forkhead box C2)
- HADHA (hydroxyacyl-CoA dehydrogenase trifunctional multienzyme complex subunit alpha)
- HEBP1 (heme binding protein 1)
- HLF (HLF transcription factor, PAR bZIP family member)
- HLTF (helicase like transcription factor)
- HSP90B1 (heat shock protein 90 beta family member 1)
- HSPH1 (heat shock protein family H (Hsp110) member 1)
- IGHM (immunoglobulin heavy constant mu)
- KLHL21 (kelch like family member 21)
- MELK (maternal embryonic leucine zipper kinase)
- NALF2 (NALCN channel auxiliary factor 2)
- OTULINL (OTU deubiquitinase with linear linkage specificity like)
- PHGDH (phosphoglycerate dehydrogenase)
- POLD4 (DNA polymerase delta 4, accessory subunit)
- PTK2B (protein tyrosine kinase 2 beta)
- S100A13 (S100 calcium binding protein A13)
- SQOR (sulfide quinone oxidoreductase)
- TAF4 (TATA-box binding protein associated factor 4)
- TLCD3A (TLC domain containing 3A)
- UBE2C (ubiquitin conjugating enzyme E2 C)
- WASHC3 (WASH complex subunit 3)
- ZNF586 (zinc finger protein 586)

Down-regulated or lower (22):
ANK1, ARHGAP35, ASMT, ATP2B3, ATXN10, BAHCC1, BNIP3L, CASP10, CD27, CLDN7, DR1, ETF1, FAM120A, HNRNPH3, KIAA0509, LPGAT1, PPP2R5D, ZNF783, ZNF79, ZNHIT2, ZNHIT3, ZNHIT6
